Set: Presymptomatic Late-Onset Degenerative Trinucleotide GSE142538 2
Species: Homo sapiens
Database: Enrichr library RNAseq Automatic GEO Signatures Human
Study: GSE142538
Set type: genes differentially expressed between conditions of a GEO RNA-seq study

Up-regulated or higher (249):
SUSD1, ALOX5AP, GPR176, TREM2, PTPRJ, PCSK1, MEST, SERAC1, RAB40A, UBA7, KRT8P33, MS4A14, CD200, TRAM2, C2CD2, ICA1, PIWIL4, AIF1, TNPO1, PTPRB, THBS2, MARCHF1, SHROOM4, RP11-1J11.1, RPS5P2,
CARD11, MFNG, GIMAP4, FGL2, PAPSS2, LGI2, CMKLR1, FER, TNFAIP1, CPVL, SELL, RAPH1, ACKR1, LILRB4, ADORA3, ZNF202, RNASE6, MROH9, ARSJ, DTX4, HPGDS, FEZ1, PTPN21, ARMH4, SMLR1,
DKK3, MXRA5, VANGL1, MEGF6, GRM5, FGF17, PCP4, SPATS2L, CLIC6, PXDN, KLF7, CAMKK2, PDLIM5, NT5E, HMGB1P3, MNDA, GOLM1, BDNF, NREP, FAT2, EPB41L3, LYPD6B, PIK3R6, MYOF, IL17RD,
MATN2, CTBP2P8, WDFY4, TPM3P7, IKZF1, GNG2, LY86, IGFBP7, CADM3, PRICKLE1, FAM171B, CIITA, LAMA2, TIMP2, PLA2R1, TMEM200B, NEB, FBN1, SH3RF3, SYT15, TPBG, CCDC80, DOCK4, SVEP1, CHN2,
GDPD5, ANXA3, DAB2, ANKRD50, TNIP3, INAVA, NFATC2, VILL, GUCY2C, PROS1, SLC9A7P1, KIF28P, CYBB, PLXND1, HSPA7, CDC50B, PEAR1, GPRASP3P1, STIMATE, ZNF311, DYNC1H1, DCHS1, AL589743.1, ZEB2, TRANK1,
CSF2RB, MS4A4A, NF2, AMPH, TBC1D2B, CD74, ITGA1, HGSNAT, ESM1, ATP11A, RP11-311B14.1, LRRN2, POGLUT3, SLC10A4, FLG, NTRK3, GLMP, GJA1P1, BLID, MYOCD, SCYL3, PARD3B, TBC1D30, BTN2A3P, CX3CR1,
CALHM6, NALF1, ABI3, RP4-728D4.3, IGF1, SPP1, LGR4, SLC1A2, PDCD1LG2, BTD, CD86, CCDC68, CLEC5A, CCR5, LA16C-60H5.7, MEDAG, IKBKE, FN1, ABC7-42404400C24.1, CBX6, APBB1IP, MMP12, FCGR2C, GLIPR2, TAS2R3,
RECK, TNFSF8, NEO1, HHIPL1, RIPK3, NOX4, ARHGAP18, ADAMTS12, BAG2, GRK3, SLC2A10, VSIG4, DSE, HLA-DMB, COPS7B, SCRN1, NDST1, CCR2, CDKN2B, L3MBTL3, MEIS3, DCDC2, PTPN3, WNT2B, SCUBE3,
ZSCAN32, RP11-212D19.5, MSI1, OLFML2B, NPM2, PDE7B, MARVELD1, P3H2, EPCIP, INSYN2B, DCLK1, NID1, ZBTB39, SLC16A9, NOTCH2NLA, DUXAP9, HLA-DRA, TSHR, COL5A1, DDAH1, SSH2, VIT, WLS, CCDC3, CNTN3,
RBMS2, RUBCN, NOTCH2, USP31, GMNC, ITGA4, PLXNC1, RP11-181D18.4, ZNF510, ELK3, PLBD1, GIMAP6, DCDC2C, TTC17, A2M, LHX4, HPGD, SDC3, BST1, NBEAP3, NDUFB4P2, PRKCH, IL15, KCNQ3

Down-regulated or lower (250):
AKR1B1, AMD1, SEPTIN7P6, DPM1, BHLHE41, RRN3P3, SLC35D3, TUBA4B, ETF1P2, HSPA14, GHITM, KLF9, SON, GGNBP2, OTUB2, DDTL, SUPV3L1, ZNF550, IL17REL, DDIT4, JUNB, SRSF2, TIMM17A, RSRP1, RP4-665N4.4,
HSPA9, TWIST1, PDHA1, EME1, SPTY2D1, EWSR1, N4BP3, NDUFA10, TSPYL2, SMNDC1, BCCIP, SLC35E4, TCF7, TOB1, BAG1, SLC35G6, DNAJB6, KCNK1, GPRASP1, NOP58, RSRC2, CH17-270A2.2, RLF, UQCRC2, JMJD6,
FDPSP3, IER3, EPOP, KLF11, RPL23AP30, ZNF394, MAP3K8, SKP1, FOSB, HILPDA, ZFP36, SCAF4, MAP3K13, FOXH1, CYCS, DBF4, SNRPA1, PALS2, TIMM10B, SMAD7, APOM, RPL23AP23, CIART, ATP5MC3, BHLHE40,
NALCN, RP11-1167A19.6, NAMPT, CHD1, FRMD3, SMOX, NDUFS2, MTFP1, ZNF10, KDR, RP11-288K12.1, HNRNPC, TOB2, TTC19, PIM1, KLF10, PTCH2, RAB33A, IER5, TBC1D10A, UTP18, SERTAD2, SRRM1, ERVK3-1, UQCRH,
ZBTB2, ZAN, CDKN1B, SAFB2, ZFAND5, CHKA, CARINH, SLC2A4, SMTN, CCNK, RPL13AP6, DOC2GP, NOP2, CCDC47, TIPARP, C11orf91, PPP2CA, ELL3, ZNF451, PHF13, SLC20A1, HAUS3, CEP95, SCML1, ZNF844,
MAP1LC3B, TRIM39, RPL7P32, LONRF1, RBBP6, PSD, ZBTB11, NFKBIE, IER2, SNX32, PNN, PNRC1, GOT1, MXD1, YTHDC1, NR1D1, WEE1, GTPBP4, ALDOC, TRA2B, RPS16P5, LIN37, PIGA, PIM3, METTL15P1,
WDR54, CA10, LCMT2, INSIG1, RARG, WBP11, UQCRB, TOMM40L, SLC25A33, MAJIN, IFRD1, PHKG2, GNL1, SRCIN1, CCDC85C, CDK11A, POLR1E, MARCKSL1, SLC16A1, MARK2P8, RLIM, HES1, COX7B, JUN, AK3P5,
DDIT3, HSPD1, ARID4A, SLC26A6, LMOD2, CCNL1, LEKR1, HAPSTR1, KDM3A, TMOD1, CSRNP1, HLA-J, ISG20L2, PRUNE2, ZC3H12A, VEGFA, SPINK4, MAFF, CCNH, UBE2D3, NUP153, FUS, NFKBIA, IRF1, PPP1R15B,
EIF2AK3, RP11-447H19.3, ZNF669, RAB3A, RTKN, GPHA2, SPATA31G1, CTH, PPTC7, HNRNPA1P35, CTB-50E14.5, TLCD1, HYPK, RBM4, TGIF2-RAB5IF, RP11-495P10.10, TTC39A, GRHL1, ARHGEF39, TSC22D2, NCR3LG1, NIFKP8, EIF4A2, SYS1, LDHD,
BRD2, TEKT2, MAP3K11, DNM1P51, HCG4P5, TOPORS, RP11-739N20.3, COX4I1, LONRF3, CYP1A1, MED26, MPC1, PPP1R15A, FOXJ2, PDXDC2P, NOP16, ADM, GPBAR1, DNAJB11, FTH1P1, GRPEL1, GALR2, NXF1, IDI1, MYNN
